Organism: Homo sapiens
Source: Harmonizome dataset LINCS L1000 CMAP CRISPR Knockout Consensus Signatures
Set type: gene perturbation
Association: gene-gene associations by differential expression of gene A following perturbation of gene B
Measurement: gene expression by L1000 assay

Increased expression (249):
XIC, CXCL13, POLG2, CNN3, DHRS2, ADIRF, CHI3L1, CCL19, NEAT1, IKZF1, GPM6B, GOLGA8A, FKBP11, MMP9, ORM1, PRDX2, POU2AF1, ALB, TRIB2, SLC38A1, FGG, PEG10, CXCL9, DEFA4, BCHE,
PDIA3, GATM, CD52, RAD23B, S100P, DSP, ADH1B, DNAJA3, MS4A1, CD200, CSRP3, BTG3, S100A2, GAPDH, CD40, CDC42, WSB1, WASL, PAX5, S100A8, RPA3, FGA, AMBP, PTGER3, RASGRP1,
EIF2S3, ID3, CD9, TMT1A, CRABP2, RARRES2, HP, PEG3, EIF4G1, FBXO9, APOB, SRSF1, CITED2, EMP2, APOC3, FGL1, ARG1, TMEM50B, GZMK, CPB2, MAGEA3, FAM3C, CLC, MS4A3, RCN2,
SCD, GNAS, C7, S100A9, SLC37A4, NUSAP1, HPGD, CCL21, SIKE1, PRKAR2B, EFHD1, RAP2A, TSPAN6, HSD11B1, CHIC2, BEX1, RSRP1, PLS3, CD69, TOM1L1, TYMS, AP3S1, RORA, CD19, MAT2B,
MMP11, TIMM22, SPTSSA, PLOD2, FUBP1, TFPI, CAPZB, APOBEC3G, RER1, CREBZF, GZMA, TCL1A, AP1S2, CAMP, PRKCB, ARL6IP1, ERGIC2, APOA1, MAMLD1, BAG2, HPR, CROT, SNAI2, WASF1, G0S2,
CSAD, UBL3, GGH, ADAM19, RIPOR2, MRPS16, KYAT3, LYST, RBL2, FGB, TSPAN5, GABARAPL2, SERPINB9, APOA2, ZDHHC6, SRSF10, ANKRD12, HMGN1, DNMT3A, CDC42SE1, SMYD2, IL7R, SERPINF1, ZFP36L1, CSF2RB,
AOX1, MPO, CCR7, CSTA, CLDND1, PCLAF, SGCE, IL2RB, ITIH3, HINT1, ANXA10, CALD1, ADH5, MPHOSPH6, CTSK, MREG, P4HA1, MYLIP, FAM162A, VCAM1, CST7, CHP1, TFRC, CEACAM8, HPRT1,
CFHR2, KLRB1, MT1E, CDO1, HAUS3, PMS2P3, OPN3, SST, KDM6A, SELENOT, PMEL, CST6, HHEX, SLBP, ORMDL2, HAL, MYCBP, CYP2E1, PPP4R3A, CD79A, GBA1LP, LTB, APOH, SEC23A, SPINK1,
DNAJA2, CTSH, DLG1, DBF4, POLE2, MPC1, DCK, HIRA, FKBP14, PANK3, SCAF4, CTTN, MRPL49, CNIH4, UGCG, SDC2, ADK, SERF2, DACT1, CDK14, MZB1, IGFBP1, RDX, F3, ARL6IP5,
JCHAIN, SAXO6, SERPINA7, SERPINA4, GLOD4, ETNK2, TMEM106B, KRT7, DPYD, MAN1A2, PPP3CB, IDI1, H2AZ1, MDM4, ATF1, PDAP1, C4BPA, PLEK, F2R, PIK3CD, RGS4, N4BP2L2, GTF2I, PILRB

Decreased expression (250):
RPS4Y1, MAP7, CASP10, EIF1AY, AGTR1, AQP3, ALDH1A1, GRIA2, AQP1, KDM5D, DACH1, CHEK2, RGS5, SPAG1, TFF1, HSPA1A, TNFSF10, NRIP3, CEACAM5, HBB, MYOF, PRUNE2, RGCC, TMPRSS2, BHLHE41,
CDH6, PELI1, MSLN, TPPP3, PTHLH, PDZK1IP1, RET, SIK1, KBTBD11, PTK2, NEFH, BIN1, OXTR, DNAJB1, TSPAN8, MMP10, ASRGL1, CD93, CLIC5, ADM, MX1, TLE4, C3, SYNGR3, SGK1,
CRYAB, TSPAN1, NIBAN1, DLK1, NKX3-1, IFI16, MGLL, NPAS2, OAS3, DPYSL3, IGFBP6, CXCL5, ANOS1, TM9SF3, TICAM1, COL4A1, CPB1, SERPINB6, PUF60, SCGB1A1, ADAMTS1, CXCL1, NTRK2, MFAP5, IL20RA,
CX3CR1, NOX1, PMEPA1, GRK5, PCSK1, P3H2, PTPRN2, ADGRE5, MALL, GALC, SLC22A4, SIRPA, AREG, TLR7, HSPA6, KLK10, PRRG1, CCN2, ABCC4, FOSL2, KLF4, GDF15, DDX3Y, HOMER3, ITGA5,
AHNAK2, LGR5, ZDHHC11, CALML4, TNFAIP6, ADAM28, ST14, NEDD9, RBPMS, VWF, TCIM, IFI27, TPM2, TRIM29, KIF16B, EEF1A2, CFTR, FAR2, TBC1D8, TLR4, MUC5B, GAB2, LRP2, ZC3H12A, PTP4A3,
RETREG1, XK, TIMM9, VNN1, DAB2, NEBL, IL32, RELB, SRPX, MSRB2, HERC6, ANXA13, VSIG4, VIM, PAK1, SPOCK1, AOC1, PLCB4, STATH, LSM5, MAST4, APOLD1, TNFSF13, GPX2, AGTPBP1,
AMACR, NANS, MVP, DEPTOR, TUFT1, LONP1, EPB41L3, QDPR, RTN1, LAMC2, NNMT, OTULINL, CH25H, NRCAM, CDH17, IRAK1, TFF3, SPARC, TRIM36, CXCL3, SEMA4D, SLCO3A1, ME1, AP2A2, SLC44A4,
ADAP1, USH1C, BMP7, HSPB8, TCN1, PPP1R15A, GLB1L2, FAM107A, TTC39A, GAS6, EFNA1, RSAD2, GRB7, ATF3, KLK11, IFITM1, EML1, NDFIP1, MCF2L, KIF13B, FILIP1L, RRP12, SLC4A4, REPS2, RALB,
AZGP1, SH3TC1, CXCL2, ATP10B, ECPAS, OPTN, GIMAP4, ELF3, MYRF, ACE2, TGFBI, MSMB, IL15, MAP7D1, RCBTB2, SLC22A5, MIPEP, NDNF, PLAUR, MAP3K5, DENND3, PLEKHB1, IKBKE, SLC67A1, TRIM44,
HAVCR1, GPRC5B, ZFP36L2, CCDC22, PHLDA2, WFDC1, CLIC4, PITRM1, ARHGEF3, MYH11, LGALS4, KCNJ16, VAPB, TNNC1, ITPRID2, EPHB2, GALNT7, LRRC31, UBAP2, PELI2, SPON1, SLC27A2, SLC7A5, CD163, ASCC2

Gene set: STAMBPL1
STAM binding protein-like 1.  (NCBI Entrez Gene Database, 57559)
Link: https://ncbi.nlm.nih.gov/gene/57559
